Organism: Mus musculus
Source: Enrichr library RNAseq Automatic GEO Signatures Mouse
Set type: genes differentially expressed between conditions of a GEO RNA-seq study

Up-regulated or higher (250):
Phf20 Psd Dgkg Tmem151b Camk4 Btbd9 Golga7b Flrt2 Gatad1 Fbxw17 Entpd2 Galnt17 Sema7a Cplx2 Zfp346 Mylip Cdc42se2 Rprml Camk2b Rasl11b Ndufs4 Pura Khdrbs3 Zfand2a Grid1
Neurod6 Tmsb4x Tor1b Hnrnpdl Ankrd50 Sh3tc1 Gpm6a Acap3 Rab40b Nf2 Dach1 Lsm11 Dstn Camk1d P4htm Nacc2 Wnt11 Trim32 Klhl29 Atxn7l3 Slc37a4 Abhd17a Nell2 Susd5 Sh3rf1
Arf5 Epha5 Matk Sdccag8 Tle1 Atp9a Tmem178 Syt13 CAAA01147332.1 Inka2 Tafa1 Ccdc85b Uqcrfs1 Herc3 Trim35 Brinp2 Asic2 Cnih2 Arhgef28 RP23-402O17.1 Vmp1 Clec2l Zdhhc2 Chmp1a Abi1
Cenpb Rem2 Gmpr Fam174a Lhfpl4 Arpc1a Wwc2 Ppm1e Adora1 Ccdc3 RP23-220F20.2 Arpc5 Chtf18 Ajap1 Megf9 Cracdl Arpc4 Cacna2d3 Arf3 Matn2 Fam131a Syndig1 Kcnab2 Eif4h Tmem160
Fbxl18 Hs3st4 Hacd2 5730409E04Rik Rab6a R3hdm4 Syap1 Ociad2 Cox5a Ctdsp2 Pink1 Ubash3b Cry2 Zbtb18 Bltp3b Calm3 Mrps31 Sult4a1 Cabp7 Cyb561d1 C1qtnf4 Arhgap44 Lrrn2 Ccdc9 Lamc3
Plcd3 Ppp3r1 Large1 Cd38 Trim8 Chst1 Lpl Gpr63 Cldn5 Rasl10b Sowaha Ppm1k Chst2 Ppp1r9b Kcnip1 Crym Scn1b Hey1 Btg2 Itpka Dkk3 Noxo1 Ppp4r4 Ly75 Ccdc177
Eya1 C1qb D5Ertd579e Ckap4 Cfl1 Fbxo34 Hunk Plbd2 Gm12896 Arhgef26 Cnn2 Coq8a Spry2 Nudcd3 Snx17 Amph Flna Cotl1 Socs5 Hpca Icam5 Snn Sema6b Rgl1 Fhl2
Adap1 Tmem158 Capza2 Tafa5 Adcy5 Eml2 Slc7a2 Ddn Otulinl Rap2b Ncs1 Larp6 Tmx3 Nptx2 Agap2 Washc2 Arfip2 Atad1 Lrp12 Kcnq5 Ssx2ip Rgs14 Tmem179 Actr3 St3gal2
Nrip3 Lrig1 Habp4 Adamts20 Sms Abracl Kcnk2 Susd6 Asphd2 Tle3 Znhit2 Lin7b Jph3 Pik3r2 Gm6565 Prkce Smpd3 Slc35b1 Htra1 B3gat3 Adgrb2 Yars2 Mgll Gm14305 Slc35f5
Pdha1 2510009E07Rik Actr2 Ube2m Mdga1 Wasf1 Ccdc148 St6galnac6 Ppp3ca Kcns2 Ramp1 Cdc40 Ugcg Igfbp4 Rasgef1a Adcy9 Gfap Lonrf1 Slit1 Gm12895 Dipk1a Gpr183 Ccz1 Gpcpd1 Hrk

Down-regulated or lower (250):
Reln, Mndal, Mest, Ylpm1, Arsj, Bptf, Efnb3, Med12l, Fgf14, Cdk18, Sfpq, Mttp, Zfp882, Auts2, Tmod1, Ankrd24, Efna5, Gmip, Trhr, Dlk1, Rif1, Gpr139, Akap13, Calb2, Ago2,
Vegfd, Hdac11, Pnck, Fgf10, Cxcl15, AC149090.1, Zdbf2, Ttn, Npnt, Vash2, Calb1, Chd6, Ppdpf, Fam149a, Itsn1, Dcx, Tnfrsf18, Gfra1, Zmym1, Dio3, Pcdh17, Pappa2, Map2k6, Adcyap1, Pter,
Zmynd8, Sox11, Nhsl2, Vgll3, Prkg1, Acvr1c, Glra2, Cd274, Cbx2, Rtl5, Gpr101, Cbl, Simc1, Syt9, Gucy1a1, 6330409D20Rik, Kdm5c, Vps13a, Prrc2c, Hes7, Pcsk1, Klf12, Ltbp2, Igsf3, Nhlh2,
Sypl2, Col12a1, Cacna1c, Sorbs2, Gpr165, Inha, Kcna5, Upf2, Plxna3, Col6a1, H2-M5, Nnat, Ifi203, Rbm20, Gan, Cd24a, Kirrel3, Helz, Nwd2, Catsperg1, Esyt3, Cdh23, Pde9a, Maml3, Rgmb,
Rfx3, Gpc2, Lingo2, Tmem130, Hipk2, Cdc26, Hrh3, Smyd1, Camk2d, Arid5b, Dbndd1, Reep6, Trim65, Cpne9, Igdcc4, Fam163a, Slc2a13, AW551984, Baiap3, Plagl1, Arhgef12, Nfya, Crhr2, Rps26, Dcc,
Ncam2, Hecw1, Gm15429, Cdhr1, Fxyd6, Plxna2, Rps24, Gm5464, Gaa, Prkacb, Aldh18a1, Pcdh11x, Dtx2, Otof, Uhrf2, Arxes1, Slit2, Lrtm2, Zfp871, Thsd7a, Sgsm1, Prox1, Spr, Kat6a, Aldh1l2,
Rnf180, Unc13c, Nrbp2, Usp51, Ubr4, Triobp, C1ql2, Shc3, Rps6ka6, Cartpt, Acrbp, Plxdc2, Bcorl1, C1ql3, Oxtr, Ap3b1, Hsf1, Obscn, Susd2, Hpcal1, Mideas, Neurod1, Hap1, Kif26b, Mme,
Zfp1007, Atp2b4, Adamts18, Sstr1, Wnk1, Slc7a14, Clcn5, Prickle4, Rxrg, Resp18, Fyco1, Tpbg, Col6a2, St6galnac3, Zbed6, Grik2, Ablim3, Fam131c, Trrap, Gm13002, Tmem255a, Psmb2, Zim1, Mex3a, Mpdz,
Mcm10, Tulp4, Trnau1ap, Slc9a5, Tenm1, Myo9b, Irs4, Glra3, Zkscan16, Usp10, Cers4, Piezo2, Dgkk, Supt20, Zfp292, Nrsn2, Dnmt1, Csf2rb2, Cntnap5a, Scml4, Kitl, 5830417I10Rik, Stk26, Peg10, Klhl11,
Ahnak2, Yeats2, Usp11, Crlf1, Mboat7, Cpne2, Nos1, Unc79, Sstr2, Fubp1, Irs1, Moxd1, Sall3, Zfp57, Jpt2, Slc27a3, Rreb1, Sema5a, Kcng1, Rab22a, Tacr3, Trim17, H2-T24, Pgap1, Fat1

Gene list: Emx1-Cre Auts2-Flox Flox P14 GSE134712 1
Study: GSE134712
